Silenced gene: FBRS
Species: Homo sapiens
Database: CM4AI KOLF21J CRISPRi Gene Perturbation Atlas, Harmonizome

Up-regulated genes (249):
AANAT, ABCA13, ABI3, AGTRAP, AHNAK2, ALK, ALOX12B, AMOTL1, ANKRD63, APCDD1, ARHGEF28, ARHGEF38, ARID5B, ARL13A, ARL14EPL, ARL8B, ARRDC2, ASB15, ASCL5, ATP1A4, ATP6V1C1, AZIN1, B3GALT2, BACE1, BRINP2,
BRWD1, BTK, BTLA, C17orf78, C1orf167, C1QL3, C6orf120, CA1, CA7, CACNA1S, CALHM5, CALY, CAPN3, CATIP, CCL27, CCL5, CD80, CDC20, CDK1, CFAP300, CFHR1, CHAF1A, CHD8, CHEK2, CIB4,
CLCF1, CLOCK, CNTD1, CNTN3, COL6A6, COL9A2, COP1, COX4I1, CPQ, CPZ, CRACDL, CSNK2A2IP, CSPG4, CTRL, CTSW, CXCR2, CYB561D1, CYLD, CYP2F1, CYP2J2, CYP3A7, DDX54, DENR, DGCR6, DNAAF3,
DNAH1, DNAH12, DNMT3L, DTX3, EFCAB10, EFHC2, EOMES, EVPLL, FAM177B, FAM43A, FBP1, FOXO6, FRS3, FUBP1, GAGE10, GBX2, GCSAM, GFOD1, GLIPR1L2, GMFG, GP1BA, GPR61, GPRC5D, GRAMD1C, GUCY2F,
H4C11, H4C2, HAPLN1, HNF1B, HSH2D, HYOU1, IL17C, INAFM1, IRX4, JUN, KANK3, KCNC2, KCND1, KCTD8, KIF3B, KLB, KLHL6, KLRG1, KMT2A, LDB2, LIME1, LOC107986837, LOC124906010, LSMEM1, LY6E,
MAMSTR, MANEAL, MAP6, MCM3, MICAL2, MICALL1, MLLT11, MMP13, MMRN2, MPZL2, MRPS22, MSLN, MST1, MTUS2, MUC20, MUC6, MYL7, MYMX, MYO7A, NAPSA, NDNF, NDUFS1, NGB, NLRP7, NOX1,
NPIPA5, NPNT, NPY, NR6A1, NUTM2G, NYAP1, OGFOD2, OR52A1, OR8D4, OTUD6B, P2RY8, PANO1, PARP2, PCDHB10, PDS5B, PEBP4, PEMT, PGAM2, PIWIL1, PKN1, PLA2G10, POLR1A, POLR1H, PPP1R16B, PPP1R3A,
PPP1R3C, PRELP, PROK2, PSCA, PSMB7, PSMD1, PSMD5, PSMG1, PSPN, PTAFR, PTPRB, PTPRN, PTPRR, RAB3GAP2, RBKS, RBM24, RBP5, RECQL5, RER1, RGS7, RHOF, RNASE4, RNASE9, RNF13, SCN7A,
SDHA, SERPINB4, SIRAL1, SLC22A2, SLC22A25, SLC2A10, SLC46A1, SLIT1, SMYD1, SPATA9, SPDYE12, SPTB, STAP1, STAT6, TCAP, TCEANC, TCF4, TEKT5, TEX55, TFB2M, TIGD2, TLCD2, TMC8, TMEM101, TMEM106A,
TMEM191C, TMEM233, TMEM86B, TNFRSF25, TRIP13, TRNAU1AP, TSPYL2, TTLL13, ULBP1, USP30, VN1R1, VPS37D, VSIG10L2, VSTM5, WNK4, YAF2, ZCWPW2, ZDHHC11B, ZFYVE19, ZNF233, ZNF470, ZNF547, ZNF723, ZYG11B
